# LJP005 A375 24H-NVP-AUY922-3.33

Organism: Homo sapiens
Source: Enrichr library LINCS L1000 Chem Pert
Set type: genes differentially expressed after treatment with a drug or compound
Resource: https://clue.io/

Up-regulated or higher (105):
- ABCG1 (ATP binding cassette subfamily G member 1)
- ACKR3 (atypical chemokine receptor 3)
- ASMTL (acetylserotonin O-methyltransferase like)
- ASS1 (argininosuccinate synthase 1)
- ATF3 (activating transcription factor 3)
- BBX (BBX high mobility group box domain containing)
- BSDC1 (BSD domain containing 1)
- BTG2 (BTG anti-proliferation factor 2)
- BTG3 (BTG anti-proliferation factor 3)
- CBLB (Cbl proto-oncogene B)
- CCN5 (cellular communication network factor 5)
- CCNB1IP1 (cyclin B1 interacting protein 1)
- CCND2 (cyclin D2)
- CCNG1 (cyclin G1)
- CDK7 (cyclin dependent kinase 7)
- CDKN1A (cyclin dependent kinase inhibitor 1A)
- CES2 (carboxylesterase 2)
- CITED2 (Cbp/p300 interacting transactivator with ED-rich tail 2)
- COBLL1 (cordon-bleu WH2 repeat protein like 1)
- COL3A1 (collagen type III alpha 1 chain)
- COL4A5 (collagen type IV alpha 5 chain)
- CRABP1 (cellular retinoic acid binding protein 1)
- CRYAB (crystallin alpha B)
- CXADR (CXADR cell adhesion molecule)
- CYFIP2 (cytoplasmic FMR1 interacting protein 2)
- DDB2 (damage specific DNA binding protein 2)
- DENND1B (DENN domain containing 1B)
- DHDDS (dehydrodolichyl diphosphate synthase subunit)
- DLK1 (delta like non-canonical Notch ligand 1)
- DNAJB6 (DnaJ heat shock protein family (Hsp40) member B6)
- EIF3F (eukaryotic translation initiation factor 3 subunit F)
- EIF4B (eukaryotic translation initiation factor 4B)
- FAS (Fas cell surface death receptor)
- FDXR (ferredoxin reductase)
- FGFR2 (fibroblast growth factor receptor 2)
- FOLR1 (folate receptor alpha)
- FTH1 (ferritin heavy chain 1)
- FXR1 (FMR1 autosomal homolog 1)
- GAS6 (growth arrest specific 6)
- GDPD5 (glycerophosphodiester phosphodiesterase domain containing 5)
- GLUL (glutamate-ammonia ligase)
- GM2A (ganglioside GM2 activator)
- H1-2 (H1.2 linker histone, cluster member)
- H2AC6 (H2A clustered histone 6)
- H2BC5 (H2B clustered histone 5)
- HLA-DQA1 (major histocompatibility complex, class II, DQ alpha 1)
- HSPA13 (heat shock protein family A (Hsp70) member 13)
- HSPA4L (heat shock protein family A (Hsp70) member 4 like)
- HSPA8 (heat shock protein family A (Hsp70) member 8)
- IDH3B (isocitrate dehydrogenase (NAD(+)) 3 non-catalytic subunit beta)
- IFITM1 (interferon induced transmembrane protein 1)
- ITFG1 (integrin alpha FG-GAP repeat containing 1)
- JUP (junction plakoglobin)
- KAZN (kazrin, periplakin interacting protein)
- KCNH2 (potassium voltage-gated channel subfamily H member 2)
- KIZ (kizuna centrosomal protein)
- LANCL1 (LanC like glutathione S-transferase 1)
- LETMD1 (LETM1 domain containing 1)
- LRPPRC (leucine rich pentatricopeptide repeat containing)
- MAOA (monoamine oxidase A)
- MMP12 (matrix metallopeptidase 12)
- MXI1 (MAX interactor 1, dimerization protein)
- NDUFA10 (NADH:ubiquinone oxidoreductase subunit A10)
- NOP53 (NOP53 ribosome biogenesis factor)
- NOTCH1 (notch receptor 1)
- NUDT9 (nudix hydrolase 9)
- NUPR1 (nuclear protein 1, transcriptional regulator)
- OSBPL9 (oxysterol binding protein like 9)
- PDCD4 (programmed cell death 4)
- PDGFC (platelet derived growth factor C)
- PEG3 (paternally expressed 3)
- PIK3C2B (phosphatidylinositol-4-phosphate 3-kinase catalytic subunit type 2 beta)
- PIP (prolactin induced protein)
- PTN (pleiotrophin)
- QPRT (quinolinate phosphoribosyltransferase)
- RETREG1 (reticulophagy regulator 1)
- RGS1 (regulator of G protein signaling 1)
- RGS10 (regulator of G protein signaling 10)
- RGS2 (regulator of G protein signaling 2)
- RPL31 (ribosomal protein L31)
- RPS21 (ribosomal protein S21)
- RPS27L (ribosomal protein S27 like)
- RSL1D1 (ribosomal L1 domain containing 1)
- S100A8 (S100 calcium binding protein A8)
- SELENOP (selenoprotein P)
- SESN1 (sestrin 1)
- SLC11A2 (solute carrier family 11 member 2)
- SLC26A3 (solute carrier family 26 member 3)
- SLC2A3 (solute carrier family 2 member 3)
- SNHG32 (small nucleolar RNA host gene 32)
- SNX6 (sorting nexin 6)
- SULT1A1 (sulfotransferase family 1A member 1)
- TIGAR (TP53 induced glycolysis regulatory phosphatase)
- TMEM35A (transmembrane protein 35A)
- TMEM45A (transmembrane protein 45A)
- TOX (thymocyte selection associated high mobility group box)
- TP53 (tumor protein p53)
- TRIM22 (tripartite motif containing 22)
- TTC39A (tetratricopeptide repeat domain 39A)
- UFM1 (ubiquitin fold modifier 1)
- USP3 (ubiquitin specific peptidase 3)
- ZMAT3 (zinc finger matrin-type 3)
- ZNF331 (zinc finger protein 331)
- ZNF451 (zinc finger protein 451)
- ZNF91 (zinc finger protein 91)

Down-regulated or lower (173):
ACTN1, ADRB2, AKAP12, ALDH1A3, AMDHD2, AMIGO2, ANO1, ANXA1, ANXA5, ARHGAP12, ARHGDIA, ASF1B, ASPH, ASPM, ATAD2, ATXN1, AURKB, AXL, CALD1, CCDC85B, CCN1, CCNA2, CCND1, CCND3, CCNE2,
CDC25A, CDC6, CDH11, CDK2, CENPA, CENPU, CEP55, CIT, COL4A1, COL4A2, COL6A2, CST1, CXCL1, CYP1B1, DCBLD2, DHFR, DKK1, DNMBP, DPYD, DTL, DUSP4, DUSP6, EFHD2, EGR3, ELK3,
EMP1, ENO1, EPHA2, EREG, ETV1, ETV5, F2RL1, FABP5, FABP7, FAM3C, FBXO5, FEN1, FOSL1, FOXF1, FZD7, GEM, GLRX, GNG11, GPRC5A, HEG1, HJURP, HLA-DMA, HLA-DRA, HMGA2, ICMT,
ID1, ID3, IER2, IER3, IFI16, IGF2BP3, IGFBP2, IGFBP3, IGFBP4, IGFBP5, IGHD, IGHM, IL13RA2, INHBA, IRS2, ITGBL1, JADE2, JPT1, KIF14, LAMB1, LDB2, LDLR, LEF1, LIF, MALL,
MCM10, MCM4, MELK, MGP, MKI67, MLPH, MMD, MYBL2, NAV3, NCAPG, NEIL3, NES, NET1, NQO1, NRGN, NRP1, NT5E, PDGFRA, PDP1, PEA15, PHLDA1, PHLDA2, PITPNC1, PLAT, PLAU,
PLEC, PLK1, PLPP2, PMEPA1, POLD4, POLE2, PPARG, PRKCA, PTPN12, RAB31, RFTN1, RNF128, RRM2, RUNX1, SERPINA3, SERPINE1, SERPINE2, SFRP1, SH2B3, SLC20A1, SLCO4A1, SMAGP, SNX10, SPC25, SPRY2,
SPRY4, SRPX, ST3GAL5, STX1A, TACC3, TCL1A, TFPI2, TGFBI, TGFBR2, TGM2, THBS1, TIMP3, TIPARP, TLR4, TM4SF1, TNC, TNFRSF21, TOP2A, TSPAN8, TUBA4A, UPP1, VCAN, WWTR1
